Organism: Homo sapiens
Source: Enrichr library LINCS L1000 Chem Pert
Set type: genes differentially expressed after treatment with a drug or compound
Resource: https://clue.io/

Up-regulated or higher (63):
ADCK2, AHCYL2, ALDOB, ANK1, APLNR, APMAP, APOE, APPBP2, ATP2B1, C1orf116, CA5BP1, CCND2, CD1B, CDKN2A, CLASP2, CRISP1, DDB2, EGFR, EI24, EIF4G3, ELP4, ETV2, FAH, FGF8, FRS2,
GGCX, GHR, GOLGA1, GPER1, HLA-DRA, HS3ST1, HSPA1L, IDH2, IGHM, IL6ST, IQGAP1, ITGB3, IVD, KAT7, KCNK1, KHDRBS3, KLHL20, LILRA6, LINC03124, NOTCH1, NOX1, NOX4, NPBWR2, NR2F6, ODR4,
P4HA2, PLCB3, PMPCA, PRY, RAD50, RIPOR1, SKIC2, SORBS3, SPAG7, ST3GAL6, TAF1A, TAX1BP1, WASHC3

Down-regulated or lower (77):
ACTR5, ADAM5, ADAP1, ADCY1, ADRB2, AMBRA1, AMD1, AMH, ANKHD1, ANKRD36BP2, APEH, ARL1, ARMC8, ARPC2, ASGR1, ATG4B, ATP5PO, ATP6V1D, BABAM2, BCL2L10, BCL6, BMP1, BZW1, C19orf53, CABIN1,
CALM1, CALR, CASP3, CENPC, CEP57, CLTCL1, CNOT4, CPEB1, CROCC, CRYBB1, DCAKD, DDX19A, DOK4, DPP6, EED, EFCAB14, EML3, EPS8L2, ESR1, FOLH1, GAP43, GART, GORASP2, GPX7, GRK3,
GUCY1A2, HGF, IGSF3, IL1B, JADE2, LAGE3, MYBL2, MYL9, NUS1P3, OXCT1, PAFAH1B3, PCM1, PIP4K2B, PTMA, RECK, RFX5, RRP8, SATB1, SPTAN1, TACC2, TIMM17B, TMEM242, TPD52L2, TUBB6, UBE3B,
ZC2HC1C, ZMYM2

Gene list: CPC014 VCAP 24H-hy-11006-10.0
